BRD-K37055068
Homo sapiens, Harmonizome dataset LINCS L1000 CMAP Chemical Perturbation Consensus Signatures

Set type: small molecule perturbation
Association: gene-small molecule associations by differential expression of gene following small molecule perturbation
Measurement: gene expression by L1000 assay

Increased expression (269):
SLC16A6, H2AC13, TRPM8, APOE, MGP, STK39, H2AC14, AFF3, EMP3, PPP4C, SPHK1, FOXC2, NUBP1, ACSM1, GZMM, ASB13, TMEM208, FBXL15, RGR, ELMO3, STK16, NRAP, SNTA1, SCIN, PAX3,
MAGED2, BCL7C, CRYBA1, MPV17, BAG1, MDK, SERHL2, CGA, GDAP1, EYA4, MZT2A, CDKAL1, IKBKE, CAMK1, CD63, LINC01587, SDHA, AP4M1, PIERCE1, CITED1, ST3GAL4, SLC2A11, PDCD6, FZD2, DNAJC7,
CYB561D2, DLX6, KAZALD1, ZNF785, OSBPL7, GPR31, RAC3, TBX1, CHRNA9, PCDHGB6, HOXA7, TRMU, MDM4, ECI1, IRX4, WNT11, ROR2, MCRS1, ZNF771, SCARB2, GLB1L, H2AC18, H3C1, CCL24, FOXL1,
PYCARD, ASPSCR1, WNT16, GATB, B3GALT5, EIF4A1, MPDU1, COL9A3, CREB3, HEXA-AS1, BMPR1B, MTNR1B, HSF4, LYPLA2, FAM120C, OXLD1, PRKAG1, PCDHA10, CA5A, DPM2, SPINK5, PAGE1, TXNRD3, ACE, COQ7,
GUCY1B2, FBXO40, SCNN1G, MCPH1, H2BC3, GPS1, NME3, CIAO3, DNAJC4, GDNF, ADAT1, PHKA1, PPP1R37, FPR3, PLP2, TECTA, METTL17, MREG, CCNJ, FAM90A1, KRTAP2-4, SMUG1, CRIP1, DDT, MXD4,
AKR7A3, ABO, ABHD17A, CYBA, LGALS1, CACNA1E, CD59, TREM2, PLA2G10, NDUFA2, PRDM16, HIRIP3, ZDHHC24, RELB, EPHB4, SACK1E, TP53AIP1, GPX4, ATF6B, CXCL14, HTR1A, OR10C1, ZNF205-AS1, MTRF1L, SLC25A42,
PBOV1, CIB1, GLP2R, PHYH, ST8SIA2, GBX2, SLC7A10, RHOC, TRIM45, ZNF385D, FOXD1, MCHR1, COQ4, GUCY2D, MYCNOS, HYI, PXMP2, MCOLN3, RAMP3, S100A4, RPL13P5, SMIM2, ZNF343, LHX5, INPP5J,
IL17RC, CIAO1, TRADD, ANKRD49, MRPL23, CBX8, S1PR5, WDR25, H2BC14, ATP6V0A4, SLC6A7, KRT33B, WNT1, KLHL22, OR5I1, SEC14L2, MUSK, LRRC37A4P, EPCIP, ZKSCAN8, CXCR5, HYDIN, EPS8L1, COLGALT2, AMDHD2,
NME4, CRABP2, UCN, FOXB1, NEUROG3, SIX1, ATRAID, SPPL2B, GRIN2D, ADRA2B, GSTT1, NCAPH, PSMB3, SNX17, ZNF428, CST6, OAZ3, ENSA, LBX1, PCDHGA1, RTEL1, ID3, RANBP1, FANCC, BFAR,
THBS3, C5AR2, NAGLU, SERPINA3, CBFB, TCTN1, MAPK3, GPR68, LMX1B, GPX1, TRMT2A, GGT5, CABP2, KCNJ3, SIGLEC9, NOL12, PIGT, EFNA4, ZNF76, DCTPP1, PGPEP1, GSTK1, ID1, NOD1, OR1A1,
CYP2R1, NTN3, TYMP, G6PC3, ART1, H2BC17, CACNA1F, UBE2L3, TP53, ETV2, TEX13B, NT5C, RNASE1, NPY6RP, ECH1, TRPC3, RAB40AL, ELOA2, NPTX1

Decreased expression (193):
PHKB, EFCAB14, RPL30, LIMK2, PLS1, HOOK1, CLDN1, INTS8, CLDN16, RPS24, FBXO34, RPP38, LTN1, UBE2J1, PAWR, NLGN4X, PMAIP1, BAHD1, ARID3B, FAM30A, DUSP7, SMC4, C2CD2L, AOC3, VAV3,
MAPK1IP1L, RYR2, RPL39L, UPK3B, TBC1D4, STIMATE, HIPK1, WT1, NRDC, HSD17B4, USP32P2, N4BP1, RNF11, DPYSL3, CDYL, TLE4, PDGFRA, LGR4, COL11A1, USP8, USP25, ATP10A, TNS1, ATP10B, EHD4,
AREG, RAPGEF2, ANKS1A, RASSF2, HERC1, TMCC2, KCND2, PAPOLA, CSDE1, GATA6, SF3A1, WDR26, WWC2, PKNOX1, LILRB2, RPS15, GUCY1B1, ENGASE, EPS15, MAP9, OTUD4, CALB1, DOK4, ARIH1, RALBP1,
TSPYL5, IDS, VCAN, NSD3, MIA3, PID1, SLC9A6, LRRC15, TLN2, CDC42EP3, SQOR, PAIP2B, AMPD2, YES1, RNF144A, ANKRD46, ELMO1, PGM3, B4GALT4, KLK11, USP1, COL5A2, ZZZ3, SEC62, SEC24D,
PRRC1, SRSF4, RPL27, FNBP1, RPLP1, TEX2, HECTD4, ZBTB18, KCNMB2, GPSM2, BIK, STAP2, MYD88, CMAHP, MYO5C, P2RX1, TMED5, USP32, RPL23A, ARHGAP33, LRRC8D, NUP133, TNFSF4, AUTS2, C2,
PROSER1, RPS7, IPCEF1, STIL, SLC15A2, KIFAP3, NID1, LPIN2, FOXJ2, IL15, EHHADH, RDH11, CRY2, TSLIG3A, KIF3C, PRMT2IP, CYRIA, CLIC5, GGH, RTF1, ARID3A, RPS27, DBT, KLK10, CD200,
EHD3, F2RL1, ZBED2, MLXIP, FTH1, NPR1, MTMR4, FCHO1, FHOD3, HIVEP1, SLC36A1, DOCK4, FBXW11, PLA2G12A, WASF3, SOS2, OVGP1, DCP2, TNFAIP6, LRP6, C11orf24, NXF3, RORA, TCP11, NDEL1,
MCFD2, YY1AP1, SRF, PLAAT1, KMT5B, RPS21, SLC35E2B, RAF1, MAML1, CDC42BPB, ATRN, MTMR3, TRIM24, RCOR1, RNF111, MICAL2, SEC23B, HSD17B12
